Organism: Rattus norvegicus
Source: Enrichr library TG GATES 2020
Set type: genes differentially expressed in rat or human cells and tissues after a compound
Resource: https://toxico.nibiohn.go.jp/english/

Genes (924):
Ccdc25 Rcn1 Mcl1 Tmem87b Zfp212 Igsf6 Zfp655 Naa15 G3bp1 Bcl6 GM50478 Tgm1 Fyb1 Cdkn2aip Ythdf2 Nop2 Rsbn1 Med13l Gtf2f1 Ddx3x-ps1 Prkar2a Cdc34 Rad17 Tasor2 Sfpq
Nfil3 Mitd1 Kank1 Eif1-ps3 Armcx3 Arsb Hck Adh4 Gucy1b2 Mettl23 Il13ra2 Btg3 Kti12 Foxk2 Rnf217 Ptprj Slain2 Plscr1 Wdr43 Gjd3 Trmt10c Brix1 Stk10 Wsb1 Mknk2
Mfsd11 Slc7a1 Akap1 Eif1a Rpusd3 Cgn Tgs1 Pabpc1l2a Serpinb9 Rpl7 Wars1 Atad3a Ppp1r2 Mical2 Tnip2 Syncrip Ripor2 Hsd17b2 Tars1 A1cf Cd40lg LOC100912002 Prelid3b Patl1 Slc39a14
B4galt1 Slc35f6 Ift122 Mt2 Whr1 Ppil4 Ap1ar Katnbl1 Galm Thnsl2 Slc41a2 Gpr155 Il1rn Zeb2 Dsc2 Bag3 Rab30 Slc1a4 Slc39a6 Cdk12 Il18bp Vps37a Procr Irak2 C15h14orf119
Sestd1 Noct Krr1 Akr1c3l1 Rarb Pdp2 Pa2g4 Plscr2 Acy3 Ncoa6 Hspa13 Gosr1 Nutf2 Ddx3x Gng12 Gtf2h1 Ninj1 Nap1l1 Ywhag Zfp612 Fn3k Rars1 Hdhd3 Steap2 Tfec
Eprs1 Tfpi2 Zpr1 Scrn1 Tnfaip1 Ext1 Rpl7l1 Rnf141 Ankrd46 Large1 Ss18 Flcn Trim3 Myorg Itga7 Dao Nmrk1 Veph1 Stbd1 Upp1 Prkch Agfg1 Rab3d Rbks Iws1
Prpf38b Palmd Trmt61a Cebpd Znrf1 Ube2b Nup205 Mrpl47 Dab2ip Foxa2 Pnisr Tcf7l2 Kng2 Senp2 Extl1 Zc3h13 Ubd Avpr1a Ttpal Akr1c3 Pop7 Ca14 Tmem86a Lzts3 Lrat
Pip4p2 Naa25 Pcgf5 Plaa Acer2 Gpx7 Calml4 Smtnl2 Hint3 Rnf39 Abcb1a Pkia Tmem68 Drgx Lrrc59 LILRB4A Ube2h Msn Ccl4 Alas1 Mak16 Wdr3 Ccnd1 Cxcl9 St3gal1
Itga6 Gprasp2 Tpcn1 Riox1 Leo1 Eml4 Nsdhl Zfp318 Lims2 Lysmd4 Ctps1 Msmo1 Junb Otud6b Abl2 Lcn2 Gnat1 Lrrc28 Prmt5 Zswim8 Fdft1 Rnpepl1 Icam1 Ranbp17 Cryz
Ntng1 Esf1 Cwc22 Nfkb1 Eif1ad Hccs Bop1 Ldlr Thg1l Map3k8 Timp3 Tollip Atxn7l1 Fem1c Lsm8 Resf1 Dnm1l Tnfrsf21 IRGM1 Herc6 Bbs9 Tmem185b Dgka Golm1 Cpne8
Gipc3 Mga Gprc5c Slfn2 Nadk2 Afg2b Stk17b Ube2k Med7 Nat8f5 Etnk2 Slc41a3 Slco3a1 Aimp2 Irgm2 Acbd4 Ythdc1 Bfar Gnpda1 Nav2 Zfp598 Coro1a Wwc1 Gpr137b Jak2
Ago2 Gata6 Il1a Ptprs Rps6ka3 Lpl Xylt2 Nampt Mrto4 Corin Nfkbiz Lpxn Exoc5 Thrb Slc39a10 Nnmt Abcd1 Ugt2b34 Pla1a Filip1l Tma16 Stxbp6 Slc25a15 Ano9 Pxylp1
Tsc22d3 Wfdc21 Tsr1 Cptp Nufip2 Cotl1 Fsaf1 Mex3d Cybb Slc5a3 Zfp568 Nr0b2 Rassf4 Slc44a4 Arhgap1 Slc16a1 TRIM34B Ugcg Asph Sptbn2 Palm2akap2 Hars1 Aspm Lcp1 Cndp1
Zfp236 Baiap2l1 Nhsl3 Stat3 Brms1l Kdr Asl Cdkn1c Snrpd1 Socs3 Ptpn2 Tmem184b Tnfaip2 Tbc1d31 Sdad1 Hes6 Cers6 Anapc16 Cobl Klf12 Stfa2l2 Ppp3r1 Gpnmb Slc13a2 Spata24
LOC102550246 Pde12 Tpm4 Lbp Fam32a Eed Cdip1 Map2k6 Anks4b Bmf Nrf1 Snrpf Emc9 Acsm2 Shf Cdkn1a Siae Mphosph6 Tbkbp1 Epha4 Slc41a1 Rrp12 Mbd1 Fn3krp Slc35d2
Afmid Rgs3 Polb Ripk2 Olr59 Alg2 Ncoa5 Nop58 Abcd3 Nek6 Blcap Rassf1 Ebi3 Ccar1 Cd44 Sesn1 Lama3 Tcf7l1 Hnrnpdl Ccrl2 Igsf5 Ppp1r10 Arih2 Fig4 Ube2g2
Heatr1 Chi3l1 Rdx Sowahc Per2 Cux2 Tnfaip3 CD244A Slc3a2 Dram1 Tlk2 Zfp639 Bmal1 Esm1 Btaf1 P2ry2 Elapor1 LOC102553917 Mvp Trmt6 Ints2 Ackr3 U2af1 Nat8 Prmt3
Ufd1 Giot1 Tlr7 GM44505 Tut4 Gart Usp9x Sall1 Prmt2ip Efna1 Adamts7 Enpp2 Nudt12 Ptprf Zfp354a Pno1 Snx10 Rcbtb2 Srxn1 Apex1 Mertk Camk2d St6gal1 Dapk1 Dynlt3
Hspa14 Hmgcr Golt1b Rbm17 Hsph1 Aplnr Sprtn Etv6 Kcnh1 Baz1a Mapk14 Mrps2 Srsf2 Tyk2 Nup54 Cep44 Elf1 Slc2a5 Slc13a4 Xrcc1 Rfc1 Fam149a Spic Klf15 Nol8
Ccdc86 Cdyl2 Il7 Prickle1 Ndufaf4 Reps2 Cc2d2a Emc6 Acot13 Hmox1 Coxfa4l3 Twf1 Irf1 Fads1 Dars2 Ostm1 Xpo4 Gmcl1 Rc3h1 Gar1 Pmm2 Cd9 Magohb Fabp12 Rassf7
Btbd2 Hpgd Cttn Adra1d Emp1 Pigp Plin2 Shq1 Heatr3 Pdcl1-ps1 Coq10a Zzz3 Aff4 Slc29a1 Taf1d Acbd6 Kif13a Rhobtb3 Ptpro Cd53 Fnbp4 C5h1orf210 Tc2n Ddx18 Plrg1
Gclm Cd93 Aspg Urb1 Timm17a Hipk3 Nlrx1 Snx18 Nlrc5 Fastkd5 Bcar3 Psd4 Fndc3b Gfra3 Nudt4 Actg1 LOC501038 Marcks Ddx21 Rab40b Csgalnact2 Pgcka1 Phldb2 Ablim1 Prr13
Btg1 Tsku Reep6 Fcrla LOC100912602 Wdr70 Vasp Pes1 Rpia Ackr4 Shroom1 Isg20 Arrdc4 Smarca2 Pcsk5 Ing3 ZNF436 Dbp Bet1l Aass Mgll Dlg3 Prpf38a Ets2 Fam220a
Tnfrsf1b Odc1 Shank2 Bnip3 Siah1 Tubb6 Nprl2 Atp6v1b2 Fga Lancl1 Ankrd37 Tifa Pla2g12a Tram1 Ciz1 E2f4 Rhbdd1 Eif2b3 Tomm20 Rhbdf2 Ube2j2 Sirpa Ppp2r2a Stimate Lamc1
Ddx52 Brcc3-ps7 Arhgef19 Noc2l Usp2 Pank1 Slc23a2 Smagp Azin2 Arhgef26 Pafah1b2 Dhx30 Zfr Tppp Zfand2a Krt18 Hmgcs1 BCL2A1A Sbno2 Pnn Mat2a Rasa3 Synj2 Dact2 Rap1b
Spsb3 Cbll1 LOC102546432 Atp1b1 Cxcl16 Ankib1 Ltv1 Rbm48 Cxcl1 Srp54a Frg1 Gas2 Enpp5 Mettl15 Ddx20 Tbc1d8 Cd99l2 Mapre1 Snapc3 Hnrnpf Islr Ctsl Ube2q2 Insig2 Eif2s1
Ccng1 Zfp143 Thoc5 Ppp2r2d Alyref Purb S100a9 Timeless Abhd17c Abcg1 Snx4 Tdp2 Kifc2 Aopep Casp8ap2 Cxcr4 Bkgd Usp1 Polr3e Clock Vcan Sh2d4a Ddx39a Fabp5 Sik2
Lmf1 Napsa Lrrc47 Slc11a2 Fyn Il1b Cds2 Eif6 Gtpbp4 Oscp1 Mmp15 Hrk Hectd2 Pld3 Rcl1 Polr1f Tspan12 Cant1 Tm7sf2 Lrp2 Bmp2k Tmem218 Dffa Fbxo46 Ptpn1
NAIP3 Eef1e1 Cystm1 Micu3 Nop56 Wdr82 Eif3b Slc25a48 Yars1 Akap8 Etnk1 Smarca5 Lamtor3 Atrx Cd163 Klf6 Utp25 Bcor Mia3 St3gal4 Slc35e1 Hdhd2 Rbm34 SUPT16 Dph5
Rabep1 Cebpz Homer1 G3bp2 Klhl22 Pi4k2a Rapgef2 Naa20 Nmral1 Tmem150c Orm1 Ptbp1 Ptprc Litaf Stap2 Tmem231 Rab17 Rnf4 Ccnc Mvd Pls1 Otud4 Idh3a Pcdha12 Tinagl1
Galnt4 Sfxn5 Ctps2 Zfas1 Sec23b Dst Lgalsl Ccl26 Zfp426 Nip7 Nup155 Pus3 Zfp467 Glyat Apln Kyat1 Grhl1 Igtp Sema4a Tdg Yrdc Tlr1 Cyp2u1 Cutal Psmb10
Naa60 Polr1e Cdc50b Smoc1 Nol9 Cyp39a1 Upf3b Nherf1 Ca5a Fermt3 Wdr46 Cd14 Ctdp1 Tef Irak3 Rab32 Rbms1 Adgrv1 Ncdn Timm9 Slc44a1 Mcm4 Il1r1 LOC102550824 Ralgps2
Plpp3 Utp20 Wwc2 Ranbp2 Adprs Dstl1 Ppp1r3b Cyp2j10 Rbbp6 Rnps1 Aldoa Lgals3 Ccnyl1 Impact Slc40a1 Got1 Vipr1 Exo5 Osgin2 Rnf170 Slc16a7 Hdac11 Net1 Impdh2 Adra1b
Fchsd2 Mmp14 Ppp2r1b Nolc1 Tnfrsf14 Pcdh18 Pmepa1 Gmps Rab21 Kcnj8 Abhd14a Igf2bp3 Gls Nras Flii Ddx39b Cxcl11 Bysl Epb41l5 Rasgrp2 Utp6 Emcn Nectin1 Ccl3 Zfyve21
Lgals8 Kdm8 Gas5 Gpkow Aimp1 Gpr68 LOC102548267 Sema6a Nifk Slc26a1 Tnfrsf1a Jmjd6 Eogt Scly Rrp15 Snx21 C10h17orf58 Gde1 Dcakd Fcnb Kif21a Cul5 B4galt5 Sorl1 Slc13a5
Pgam5 Utp15 Pgs1 Dhrs3 Ppp2ca Aen Taf3 Nfam1 Paqr7 Gnl2 WDR20RT Nars1 Cyyr1 Cnksr3 Map7d1 Ddx19b Wdr12 Ecpas Preb Nr3c2 Nipa2 Parn Ptpn3 Pspc1 Cdk18
Pprc1 Trim26 Xpot Tek Imp3 Nus1 Morc2 Utp18 Fat1 S100a8 Cxcl12 Ubxn2a LOC102547700 Akap12 Foxh1 Utp14a Sema4g Ppfibp2 Pak1ip1 Heatr6 Btg2 Rab10 Mxi1 Sav1

Gene set: 6hr amphotericin B
